# etanercept DB00005 human GSE47751 sample 2592

Organism: Homo sapiens
Source: Enrichr library Drug Perturbations from GEO
Set type: genes differentially expressed after treatment with a drug or compound
Resource: http://www.ncbi.nlm.nih.gov/geo/

Up-regulated or higher (351):
ABHD5, ACOT6, ACOT8, ACSBG1, ACSM3, ADAMDEC1, ADGRG2, ADIPOQ, ADTRP, AGR2, ALOX15B, ANKRD30B, APCS, APOBEC3B, APOC1, ARSF, ASIP, ASPM, ATP12A, ATP6V1C2, AWAT1, AZGP1, BATF2, BGLAP, BPIFC,
BPY2, C15orf62, C16orf89, C5, C5orf47, CALB2, CARD18, CCDC178, CCK, CCL13, CCL18, CCL3, CCL8, CCNA2, CCNB1, CD1B, CD1C, CD1E, CD38, CENPA, CENPM, CEP55, CHAC1, CIDEA, CKS2,
CLEC10A, CLEC2L, CLIC3, COCH, COXFA4L3, CRCT1, CREG1, CST6, CTSS, CTSV, CUX2, CXCL13, CYAT1, CYP4F2, CYP4F3, CYP4F8, CYP4Z1, DDX60, DEFB103B, DEFB4A, DEPDC1, DGAT2, DHRS9, DLGAP5, ECRG4,
ELOVL3, EMILIN3, ENHO, EPN3, EXO1, FADS1, FADS2, FAM228A, FAM27C, FAM3D, FAR2, FAXDC2, FCN1, FLVCR1-DT, GABRA4, GCNA, GLDC, GLRX, GLUL, GRAMD1C, GSTM1, GSTM2, GSTM5, GSTT1, H1-2,
H2AC6, H2AC8, H2BC12, H2BC12L, H2BC21, H2BC4, H2BC5, H2BC8, H2BC9, HAO2, HBA1, HBB, HCAR3, HEXIM2, HILPDA, HJURP, HLA-DQA1, HLA-DQB2, HLA-DRB3, HMMR, HMOX1, HSD11B1, HSD17B2, HSD3B1, HYAL4,
ICOS, IFI27, IFI44L, IFI6, IGFL2, IGHA2, IGHG3, IGHV3-48, IGHV4-31, IGKV1OR2-108, IGKV3D-15, IGKV4-1, IGL, IGLJ3, IGLL3P, IGLV1-36, IGLV1-40, IGLV2-11, IGLV2-23, IGSF11-AS1, IGSF6, IL36A, IL36RN, INCENP, INTU,
ISG15, ITPR1-DT, JCHAIN, KANK4, KIF14, KIF18A, KIF20A, KIF23, KIF2C, KIF4A, KLHDC7B, KLK6, KNSTRN, KRT23, KRT25, KRT27, KRT33A, KRT33B, KRT34, KRT71, KRT79, KRTAP1-1, KRTAP1-3, KRTAP1-5, KRTAP11-1,
KRTAP19-1, KRTAP19-3, KRTAP2-2, KRTAP2-3, KRTAP2-4, KRTAP3-1, KRTAP3-2, KRTAP3-3, KRTAP4-1, KRTAP4-12, KRTAP4-2, KRTAP4-3, KRTAP4-4, KRTAP4-5, KRTAP4-6, KRTAP4-7, KRTAP4-8, KRTAP4-9, KRTAP7-1, KRTAP8-1, KRTAP9-3, KRTAP9-4, KRTAP9-8, KRTAP9-9, LCN1,
LCN2, LHX3, LINC00473, LINC01141, LOC100133862, LOC100287927, LOC100290036, LOC100505570, LOC100506834, LOC100509764, LOC100510495, LOC101060019, LOC101928068, LOC101928222, LOC101928505, LOC283214, LOC284570, LOC613266, LOC652493, LOC727869, LRG1, LYZ, MAB21L3, MAOA, MEX3B,
MMP12, MMP9, MNS1, MOGAT1, MUC15, MYO1A, NAA11, NAT2, NCAPD2, NCF1, NCF1C, NDC80, NEK2, NME9, NPHS2, NR3C2, NT5C3A, NUSAP1, NWD2, OGN, OLAH, OLFM4, OMA1, PARD6A, PBK,
PCOLCE2, PDZK1, PECR, PIMREG, PIR, PKIB, PLA2G2F, PLA2G7, PLAC8, PLPP4, PM20D1, PNLDC1, PNLIPRP3, PON3, POU2AF1, POU3F4, PRDM12, PRR9, PRSS8, PSAPL1, PSG2, PSG7, PSORS1C2, PSRC1, PYY2,
RARRES1, RBKS, RBP5, REEP6, RERGL, RHCG, RNASE7, RNF39, RRM2, RSAD2, RTN1, RTP4, S100A12, S100P, SAA2, SACK1D, SAMD9, SCNN1B, SEC14L4, SEC14L5, SERPINA3, SERPINA5, SERPINB4, SERTM1, SGK2,
SH3GL2, SIGLEC10, SIGLEC12, SLAMF8, SLC15A1, SLC27A2, SLC5A1, SLC6A14, SLPI, SOAT1, SORD, SOST, SPC25, SPNS2, SPRR2C, SPRR4, SRD5A1, SUCNR1, SULT1E1, SUPT3H, TBCK, TCHH, TDRD1, TF, THRSP,
TIFAB, TIPE1, TLCD4, TLR2, TLX1, TMPRSS11E, TMT1B, TNFRSF17, TNFSF13B, TOP2A, TPRG1, TTK, UBD, UBE2C, UCN3, UGT2B28, UPP1, USP26, USP43, VCAM1, WFDC21P, XDH, XKRX, ZBTB16, ZBTB20-AS1,
ZNF836

Down-regulated or lower (249):
ACTA1, ACTC1, ACTG2, ADAMTS1, ADAMTS3, ADAMTS5, AGT, AKAP19, ALKAL2, ANGPTL2, ANKRD20A5P, ANXA3, AOX1, APELA, APLNR, APOLD1, ARHGEF34P, BDKRB2, BEND3, BNC1, BTBD16, C1orf226, C1QTNF6, C20orf204, CCDC102B,
CCDC184, CCL20, CCL27, CCL7, CCN1, CCN2, CCZ1B, CD14, CD248, CDC7, CDON, CEMIP2, CH25H, CHSY3, CLEC4G, CNN1, COL15A1, COL4A1, COL4A2, COPG2IT1, CPXM1, CTPS1, CTSL, CUEDC1, CYP26B1,
CYP27B1, DDX43, DENND2B, DES, DNAJC25, DOC2A, DUSP1, DUSP7, EGR1, ELMOD1, ERVMER34-1, FAM20A, FAP, FBN1, FCGR1BP, FCGR1CP, FCGR3A, FGFBP1, FHL2, FHOD3, FJX1, FLRT3, FNDC1, FOLR3, FOS,
FOSL1, FSTL3, FZD9, GALNT17, GEN1, GLI1, GLMN, GOLGA6L5P, GPR34, GPR37, GSTT2, H19, HAS2, HBEGF, HERC2P9, HHATL, HTR3A, IGF1, IL12B, IL19, IL1B, IL20, IL6, IRAG1, ITGA7,
KCNE4, KCNJ8, KCNQ4, KRT2, KRT9, LENG8, LINC00968, LINC00992, LINC01002, LINC01010, LINC01123, LINC01209, LINC01215, LINC01465, LOC100287387, LOC100290215, LOC100505880, LOC100506395, LOC100506718, LOC100506935, LOC100507110, LOC100507372, LOC101929718, LOC102606465, LOC642980,
LOC727916, LOC729680, LRFN3, LRP2BP, LRP8, LRRC32, LRRC70, LYAR, LYVE1, MAK16, MARCO, MARS2, METTL2B, MGC24103, MIR22HG, MMP1, MMP27, MMP3, MRGPRF, MRTO4, MSANTD2, MT1M, NCEH1, NCR3LG1, NEXN,
NFE2, NID2, NIP7, NLRP2, NMRK2, NNMT, NOM1, NOP14, NOP2, NPIPB3, NPTX2, NRIP2, ODC1, OSR1, OTUD3, OVOS2P, P2RX1, PCDHB16, PCP4, PFAS, PI15, PLA2G2A, PLAAT1, PLTP, PMM2,
POLR1C, POP1, PRKXP1, PRMT6, PROM1, PRPF3, PRPF39, PRR19, PRR7, PRSS23, PTX3, PUS7, RASL10A, RFLNB, RGS2, RIOK1, RRS1, RXYLT1, SCFD2, SCG2, SCGB2A1, SCN1B, SDK1, SELE, SERPINA12,
SH3RF3, SIGLEC16, SIX3-AS1, SLC20A1, SLC25A25, SLC25A32, SLC25A33, SLC2A10, SLC43A3, SLC9B2, SMN2, SNHG12, SNHG17, SPINK7, SPOCK1, SPON2, SRSF6, ST6GALNAC3, ST7-AS1, STEAP1, STEAP2, SUPV3L1, TAF5L, TBC1D3H, TCF15,
THAP9-AS1, THBD, TNC, TNFRSF12A, TNNI3K, TRIM58, TSPYL5, TWNK, UAP1, URB2, USP9Y, UTP15, VCAN, VEGFC, VGLL3, VSIG4, WDR4, ZMYM1, ZNF202, ZNF512B, ZNF558, ZNF593, ZNF663P, ZNF880

Study: GSE47751
